Screen: Increased/decreased drug resistance in A-549, JQ1 1 µM (part 3 of 3)
Species: Homo sapiens
Database: BioGRID ORCS
Description: Authors screened for genes whose loss conferred resistance (positive beta score) or sensitivity (negative beta score) to JQ1
Cells: A-549 (Non-Small Cell Lung Adenocarcinoma Cell Line)
Setup: Drug Exposure, 9 Days, JQ1 1 µM
Phenotype: response to chemicals
Library: GECKO v2 (CRISPRn, knockout, Cas9)
Format: Pool, positive and negative selection
Genes scored: 9487
Analysis: MAGeCK-MLE
Hit criterion: Score.2 (FDR) < 0.05
Study: Gobbi G (2019), PMID 31406246

Hits, continued:
KCNA3, AKR7A3, BID, S100B, XRCC5, CYP1A2, STK16, EBAG9, GP9, SLC2A10, DCAF11, CHCHD10, LRRC42, DYNLT2B, UBAC1, KRT5, MIR3168, ZNF205, DEAF1, RNASE9, MIR3150A, JAK3, EFNB1, AMZ1, INSYN2B,
MRPL14, ASIP, CA5A, ATP6V1A, VMA21, GPALPP1, RTL6, ADAM22, RBM8A, TMEM185B, MALSU1, MIR6082, GABRQ, DNAAF9, PRH2, SCNN1A, TRPC5OS, PGBD3, CLXN, TMEM230, TLR2, GLIS2, PIP4K2C, DUOX1, RASL10A,
NYX, LMNTD2, MIR6789, UQCRFS1, STARD13, PRODH2, LAMA5, ITPRIPL2, MIR548F4, RNF34, RABAC1, PIGP, ARMC7, ZNF432, OR5M9, MED12, OAZ2, RNF113A, RNF148, ACSL3, FCGR2A, CTTN, AGO4, HPDL, TMEM183A,
CNNM2, CEP85L, RGS8, PFN1, CXCL5, IFT38, GSS, KLC2, TMEM158, DNAH10, FAM153B, TMEM265, ZNF573, OR56A5, MIR3689D1, GOT1L1, KLHL7, ZSCAN31, PCDHGA5, ETFA, CD93, TIAM1, MIR375, OR13C4, MRPS22,
ACAT2, MIR20B, UNC5A, BFAR, AFF1, DACT2, SYCE2, GNPNAT1, PPIC, LIMD1, SMCHD1, BLOC1S1, NGFR, MIR6810, ZNF540, MIR3123, SLC13A3, HAS1, KDM5A, PUS10, MRPS16, OR52I1, OR5B21, KRTAP4-1, DUSP29,
RNF14, GCAT, C16orf96, ZNF705A, LAIR1, SLC22A11, ERVMER34-1, TUBD1, GNG4, TSHZ2, PPARGC1A, MTSS2, CHORDC1, GPAT3, UTF1, PLEKHH3, MIR708, PKM, PPIE, PREPL, COL4A5, GOLT1A, C18orf32, MIR4435-1, SLC1A1,
NQO1, XPR1, ATP13A5, MIR6779, ATP5F1C, TARDBP, LGR5, ACVR1B, BCAR1, IRAK3, RDH10, AKAP9, ZFYVE9, TCERG1, MGST3, DHODH, GTF2F2, ACBD4, EIF4E1B, SLC35F6, SLC12A3, KLF5, YTHDC1, TNFRSF10A, YIF1B,
IFNW1, UBQLN3, IQSEC2, HS3ST6, NR1I2, 100616156, CCDC80, TSLIG2, TRIM6, GYG2, ZNF687, GAGE12H, TMEM44, FOXF1, HERPUD2, MIR3655, TLR9, MIR4716, INPP5D, MIR5697, CNGB3, CYP4B1, TMEM105, MIR548AU, LRMDA,
SPRY1, TNIP2, WDR49, ASB6, NDST1, PDLIM1, MS4A6A, KCTD2, GUCD1, CEP41, ERCC1, SH3BP1, CRYM, SHISA7, SAR1A, MIR3151, ALKBH6, SLAMF9, MYOM1, KRTAP6-1, ZFAND5, MIR873, CYTL1, MIR425, SIK2,
MIR4779, EMX2, FTSJ3, KCNK2, CCDC89, TTC39A, MTNR1A, DZIP1, CEP250, HMCES, OR5D18, ZNF880, NEDD8-MDP1, TK1, ZNF227, C4orf51, SHISA5, PPP4R4, NRG4, CHCHD5, FHIP2B, COX5A, PAPOLA, C1QTNF9B, PTPRH,
SLC16A7, MICALL2, DHRS2, BTBD3, SPICE1, PLSCR5, UBE2Q1, BAG1, SMCO4, SEC22A, NTNG1, NPB, OR9K2, SLC66A1, CADPS2, TF, OR1B1, ZNF385D, TSR2, SLC35D3, JOSD1, CYP11A1, RUFY3, HOXD13, PCDH11Y,
SLC4A1, NLRC4, UBA52, LINC01750, GTF3C3, SDK2, ZBTB41, UBE2QL1, CCDC172, RPL23, EFCAB7, NDUFAF4, CNTFR, KLHL1, ACY3, ICAM5, PLEKHA6, ZNF682, WDR38, GRTP1, SETDB2, PRAMEF17, LYRM9, ZKSCAN4, PPP1R36,
PCDHGB3, NANOG, LDHD, ARHGEF33, RGL2, CIMIP4, C1orf116, MCTP2, MIR8076, HOXA10, MIR625, OR5H6, CCDC146, MIR3690, COMMD10, WWP1, MORF4L1, HIGD1C, CLRN1, SUMO1, HSD17B14, 100616458, KCNN4, ARSL, MIR3944,
RPS3, CDK5RAP3, NT5C1A, RAP2C, PMVK, KHK, CCNB2, PSMB6, PDE2A, RPS7, PIWIL4, DENND11, ATP11C, OLFM3, KCNIP4, GP6, PRR19, ECT2L, CSH2, IGFBP2, RHPN2, TESPA1, NEK7, CRISPLD2, ZYG11A,
FMNL1, TLL2, PWP1, MIR6736, TJP2, MIR4698, TMEM50B, OR5M11, GJB1, MYCT1, HACD4, ANXA10, COX8A, TYW2, RNASE8, WDR35, DDX21, NTN4, PCDHGB5, LYZL6, SLC3A2, MOS, RPL15, CFAP47, OR1M1,
EIF3D, CNIH4, CSAG1, TIGD6, AKAP4, HNRNPCL2, LILRA1, MIR340, PCM1, FANCM, MRPL1, MALT1, PTGES3L, EPOR, HCRTR2, KCNJ13, TMEM150B, ZNF490, SECTM1, SEPTIN12, FAM78A, MYL6, MGAT4A, BIRC6, MIR764,
ZNF444, MIR3117, TLE3, VCF2, GSTA5, MIR448, MIR4527, IL7, SHD, UBR1, TAFA3, PEX19, GAS8-AS1, LRRN1, PLEKHG6, PITPNM1, MAGEC3, METTL14, KIAA0930, PSORS1C2, COQ4, NDUFV1, ADCYAP1R1, ADAP1, SDHC,
PMCH, MIR3193, ZNF670, SASH1, PIK3IP1, ZNF644, LHFPL7, CWC27, KLHL38, ZNF57, NXF1, FZD7, KCNA7, SLC25A52, THBS4, SLC4A11, CHML, MCEE, MIR5583-1, SNHG28, KTN1, IL27, IFT57, C1orf50, CLEC6A,
TRIB3, MIR4652, MIR141, POC1A, LDLRAP1, ZCCHC14, DCAF4L1, VGLL4, CYLD, WNT11, SPIB, MIR5197, ADRA2B, PTK2B, REEP5, H1-3, ATG7, BEX5, ADSL, MIR1295A, ACSF3, RAB11FIP2, MIR1973, E2F8, DUSP14,
SLA, ZNF774, SPMIP6, RAB11A, MT1E, GFM2, PPP1R12B, TRAF3IP3, HCCS, RSPH4A, MAS1, METAP1D, P4HA1, TP53TG3D, SCAMP4, UGT3A2, INTS3, C1QTNF2, MIR449A, HMGN4, AKAP12, CTDSPL, POU5F1, RNASE12, CCDC120,
MYL11, MRC2, ZMAT4, ARHGDIA, FBXW11, SERPIND1, FBL, MIR6743, OR4A5, MIR4682, MIR323A, PDGFRL, SPATA13, PRB4, ASRGL1, LRFN1, TCHHL1, FAM177B, BOLL, PNCK, FOXO4, SH3GLB1, BSND, TMEM14C, MIR4252,
MBP, MIS18A, DCLK2, RALGPS2, COL6A6, SACK1H, H4C14, S1PR4, GAPT, RHPN1, CDH18, TMEM167B, RPF2, STK31, SLC35G3, GFRAL, OR6C76, VCX3B, TNFAIP3, RBM14, ARHGAP40, CORO1C, CWF19L2, ITIH1, FOXN4,
SIGLEC8, COPS7B, FOXD1, NHEJ1, ALPP, MAPT, KCTD13, MVP, COA6, CPA2, BMP8A, MIR4436B1, CCDC63, TGIF1, SLC25A41, SLC40A1, FLACC1, COMMD4, MAP3K13, PASK, MIR6806, MIR4287, SCT, C1QTNF4, NPHS2,
PGBD4, MIR767, FGD2, WBP1, NUTM1, CSNK2A3, LEPROT, SLC9A3, AJM1, AKAP14, MIR635, ZFYVE1, KHSRP, C16orf90, PAX8, BHMT2, KLHL29, NACAD, BTNL8, SPCS2, MIR6749, MIR6756, MPPED2, DEFB4B, TP53I13,
CLP1, SPMIP1, PAX6, WIPF2, MIR1262, CAMSAP3, MLLT1, ZNFX1, MIR3911, DLX3, GNMT, TNP1, BAK1, H2BC18, C22orf42, CBLL1, LGI1, F8A3, MROH8, AMZ2, MARK2, CHST3, PTGDR, SAMTOR, F2RL1,
MIR5188, GAS2L2, KRTAP4-7, GXYLT1, BAIAP2, BPI, LHFPL1, MED7, RPL14, MIR148B, MIR1231, TFB2M, FSTL4, NUP98, MUC15, SYNDIG1L, LCE2C, OR51L1, LIPG, LEF1, EIF3F, LRRC3C, HELQ, LIN28B, PROK1,
ZNF582, CSRNP2, NXNL1, MYOM3, PTH1R, RETREG1, TBC1D22B, VMO1, MRGPRG, UHRF2, MIR4276, ABHD17A, ZNF320, EI24, ICMT, OR8U8, UPRT, RINL, RUNX1, NPY4R, TAFA4, SUPT20HL2, ANKRD11, CEP135, SLC30A8,
ARSH, TXLNB, AP2M1, DOK6, RHOBTB1, EBLN1, PLAAT5, ENPEP, SH3PXD2B, RTN2, CAGE1, RAB6A, NPPA, FAM89A, PLCG1, PDE4B, OR2B2, SHOC2, GFRA2, TDG, MIR4776-1, MAP7D3, MIR4522, SS18, TTC21B,
PAGE4, MYCL, PCDH20, GPR25, TMEM243, MAPDA, SPOCK2, CA2, LRRC73, CTSV, DEPDC7, WLS, ATG4A, FEZ2, PLEKHA1, SPINDOC, FBXO10, MIR6780A, TDRP, LCE3E, ELOC, BIRC3, CNOT6L, CLDN16, ABLIM3,
SETX, ACSL5, RBP4, LRRC74A, SEMA3E, TMEM123, F12, SPRR2A, SLIRP, SRA1, NMNAT1, PARVA, NSMCE1, NCK1, LRATD2, SFT2D3, P2RX5, CPD, PKD1, L1TD1, MIR601, FBXO17, DESI1, MIR6501, SLC22A14,
DTNA, PHEX, MANSC1, ZBTB12, GIT1, MMP23B, PCDHB10, KCNK6, MIR4636, ZNF652, OR52N4, SBNO2, SPOCK3, RS1, CYP4F8, SGK1, PGPEP1L, ETNPPL, ZNF556, MIR6883, SHCBP1L, SMYD4, MIR1285-2, AP1S1, TNFSF18,
ZNF585B, H2AC13, COA4, SAC3D1, SOX15, SLC44A2, MED26, ATP5MC2, PDS5A, MIR7706, NUTM2F, SYCP2L, CCAR1, MIR7159, FAAH, MIR3156-3, ANKRD49, TMEM165, LLPH, CUL3, OR13C5, SPATA16, ACAD8, TTLL10, NHLRC3,
DAG1, CFAP20, RITA1, MIR7114, MIR6796, IL7R, MIR3180-4, DRD3, RAB32, DOCK1, ECE1, REXO1L1P, MIR595, HBA1, CD27, MIR138-1, CASS4, UFL1, PPP1R3D, CDA, SLC25A1, SPINK2, IFNA8, IL36G, ULBP3,
AIP, TMEM207, CIMIP1, RBM14-RBM4, NCF1, HSPA8, NAA15, SFRP2, SUSD1, CDO1, MMP13, TRIO, HK3, MIR4471, FCAR, ZNF691, KCTD10, ZNF165, GABRE, NUTM2A, HBS1L, EMP1, EXOC3-AS1, MIR6826, SRSF1,
DUOX2, RND1, IQGAP2, ZNF671, PLEKHG7, ZNF740, ALB, FASTK, SCO1, MDP1, TTBK2, TRPC1, H2AC12, ZBTB20, CXCL10, CLYBL, CCND3, C22orf39, CABIN1, PRDX1, CISD1, MIR371A, H1-4, LTBR, YARS2,
BHLHA9, MIR1273H, C1orf162, CACNG2, FHOD3, MRPL38, DRC12, TRARG1, MBOAT7, FHOD1, ANO10, CLSTN3, FBXL13, PPP1R7, MYF5, THTPA, RASSF6, RAB40B, SOX1, WDR89, SCHIP1, PTPN4, FLJ45513, NAGA, TAB1,
ELOVL6, CATSPER4, DDX52, PCSK9, CTAGE15, PIGY, GMPPA, CTAGE9, MIR7847, SPATA31D1, PRKACG, CAMK1, VPS26A, PIAS3, RBM48, MIR3908, LENG1, STAT2, LINC03034, ZNF711, ZNF454, REXO1, ARHGEF25, SLK, UGT2B4,
HYCC2, MAB21L4, BNIPL, RBM11, FN3K, PSG6, USP40, ERBIN, SKA3, PTPRJ, ARMCX5, VCX2, RPLP2, PRDM13, ZAP70, LONRF3, HTR1E, MIR4802, MSH5, TOMM5, MCM10, PPP1R35, MCCC1, OR4F5, MT1M,
MIR4645, TOMM22, BORCS6, WFDC1, C5AR1, ITGA6, MTIF2, HAO1, UBE2D4, PARP11, CTAG1B, ECEL1, PCTP, PSMB9, KLHL17, S1PR5, MZT2A, SPAG17, AGBL1, RPL37A, MIR5585, COL19A1, MIR1273C, GRIP1, ZKSCAN2,
IL31, DEDD2, UIMC1, POT1, PUS1, SLC22A24, MIR4520-1, CTRB1, KRTAP2-3, APBB1IP, SECISBP2L, KLK1, ATP10B, SRRM2, ZFP82, CSE1L, CLEC4A, RPS6KA3, DNAJC21, SGCD, CTBP1, ZPLD1, GDF5, CD2, CEACAM8,
ABHD12B, USP17L2, OCSTAMP, CYB561D1, KRT80, KLK2, POMK, CTRC, IQGAP3, PRAG1, LBP, EVX2, OR4N4, HRCT1, BUB1, KRTAP19-1, YY1AP1, OPN5, LMOD3, ECH1, MIR378B, LGALS2, TYROBP, PTRH1, CCL14,
AKAP1, RSBN1L, PPCDC, ST20, C1orf174, 100616353, EGF, CCNJL, MIR5586, RPA4, ADIRF, CX3CR1, NKX6-2, DHH, PROM2, ABCC11, AGBL5, MTMR12, RHBDD3, HOOK1, MIR1184-1, ACSS3, PDGFRB, RIOX1, DIRAS2,
LANCL1, TUBA1B, ATP1A4, ACTR1B, CTNNAL1, PNMT, DUSP11, PGAP3, ZNF248, DBNL, GGH, MIR155, SELENOM, LRRC57, FUCA1, RBM3, KCNH2, HERPUD1, LDHAL6A, CRAT, MIR548AG1, TEX30, SLC35E4, TRIM28, YY2,
LATS1, PHC2, MLXIPL, TMEM198, KCNRG, SLC2A6, TMEM98, SPIDR, GRK2, VANGL1, LRRC8C, CCDC150, COL2A1, STEEP1, KLHL22, CNOT3, PLOD3, GPER1, PRDM14, PDPR, TTC4, WNT5B, PCDHA3, HFE, RNF26,
COBL, APAF1, CFAP97D1, PSD3, CLEC11A, IRF2BPL, TEX36, RPS8, MIR6516, PSG2, PHETA2, KCNJ11, MAGEL2, ANKRD10, MIR548BA, SLC7A1, SFRP1, SLC37A3, SNX14, NAB2, MMP1, EDN2, ADGRF4, KBTBD8, BLVRB,
MIRLET7A2, CLEC18C, FILIP1, LRRC14, TIGIT, TMEM25, MIR8068, APLF, KATNIP, ZNF502, PLAAT1, HOXB6, LEKR1, UBA3, DCDC2B, GEMIN6, EFNA2, MIXL1, OR51A7, MIR4320, CATSPERH, DAAM2, VPREB1, WTIP, ADAMTS16,
FNDC3B, PRRC2A, CPE, THAP6, KIF5C, SAXO2, IDUA, HLA-E, FKBP5, ILDR1, POU3F1, ARHGAP20, RPTOR, EXOC3L2, ARMC9, CEMP1, KRTAP12-3, KRTAP5-8, ESX1, MIR1207, MYO1E, NKX2-4, SLITRK2, H3-3A, MITD1,
PANX1, XPC, RPL28, MIR6134, USP27X, CABP1, KCTD14, ACTBL2, MIR8083, ASB18, SPINK4, ERVV-1, APOE, GP2, EFS, BCAR3, GNPAT, PHETA1, UTP23, CEACAM6, SEC16B, USP6, JPH3, MSR1, HEPACAM,
GNGT2, HOXD10, CELF6, ANKRD9, LYLDT1, TMEM132E, SLFN13, MAP2K6, OR4Q3, CKM, GABBR1, HTR1A, REC8, ZC3H12A, UPP2, RCBTB2, VN1R2, TDRD9, CASP9, TRIM47, SNX17, DEPDC5, PALM2AKAP2, SULT1A3, AFG1L,
PPIAL4G, OR51A2, HRH3, TMEM231, MIR7705, CLIC5, COL23A1, STK38, UBE2J1, DCAF17, KRTAP10-6, MIR6078, POGLUT3, LARGE1, GCGR, CNTN5, ICOS, AREL1, PTHLH, IL17RA, UFM1, DOCK6, DCAF5, RP9, AFF4,
PBX3, BBC3, ALAS1, MTERF1, MIR548H3, SCAP, COL28A1, OSGIN1, GLG1, PRKD2, ANGPT4, SLFNL1, AGTRAP, POLI, ARL14, C14orf93, EYS, MIR3118-2, OGT, CST11, HSPA6, FMN2, UBP1, MRPS23, TBC1D2B,
FAM222A, CYP2A13, TCHP, MT1X, MEFV, RXRA, ALG10B, AMELX, GDPD2, MIR4669, CEP72, OR5C1, MIR526A1, EPHA7, BRME1, CNTN1, KRTAP22-2, RSPH1, NICN1, WDR7, SMOC2, HSD17B1, SFTPC, NUDT15, TPBGL,
ITPRID1, ZFP28, ANKRD1, DOK2, SLC4A7, METTL23, FICD, DDIT4, TNNT2, HTRA4, NENF, LDAH, TSPAN12, PARP15, SNX2, SOCS6, DHRS11, RNF175, CES2, ZC3H11C, KYNU, SFTPA2, FAM177A1, LDB1, MIR1182,
MIR4539, BMPR1B, PARPBP, CNKSR1, PIGG, MIR4466, CFAP184, AK4, SPATA31E1, LGALS4, TTLL11, FIG4, MIR6773, MIR6798, SRSF8, KRTAP10-10, HPCAL1, DIO2, NRL, ROBO3, CRYBG1, BCAS3, STK24, ITLN1, GMPPB,
ALDH1B1, MIR3144, NDN, PDZK1IP1, IK, APLP1, TGFBR3L, CCDC175, CEP112, NLGN2, GIMAP1-GIMAP5, MIR7153, CXorf66, DIPK1A, MYF6, MAN2A1, CCNT2, SDHAF1, FCGR2B, MIR622, OXTR, DECR2, SCYL1, RNF150, MIR1244-2,
PEX1, PABPC1L2B, GALR2, TNK2, OR13J1, RBBP9, RILPL1, ZNF716, EMILIN1, OCA2, GOLM2, IGFALS, SERINC3, GPLD1, ABTB1, DPYSL5, LRIG3, PAH, EML1, SPDYC, AZIN2, DMRT2, ZSCAN30, CACNA1E, ADAMTS20,
RAB18, WDR86, SLC25A22, ZNF106, UQCC1, FEM1B, KLHL34, OTUD1, TBC1D1, RAPSN, ABCG2, RIMBP3B, DENND2B, MIR605, ATG4B, MIR4697, RAB8A, SIX1, PPIAL4A, CREB5, NR2F2, ADAD1, INHBC, FBXW10, ZCCHC18,
MIR4469, RAD17, CALHM6, GDNF, KCTD19, OR2L8, PIK3R3, PCBP4, OLFM2, LRRC46, LGSN, FBXO42, FEV, APOL6, NANP, KIF23, CSH1, MIR548G, CSF1, CDK5RAP1, KRTAP9-8, SPSB3, ASB4, SULT1A4, BCAN,
NFE2L1, LY6G6D, ARHGAP45, MIR3179-3, PHOX2A, EFL1, SERTAD1, E2F4, RBMX, HOXA9, DCPH1, EN2, LUZP4, OR6N1, HEBP1, INIP, CD1A, PPDPFL, LIN7B, SIGLEC15, AJUBA, PTCRA, NUDCD2, TCF24, PLAA,
ARL17A, CXCL13, NAPG, RAP1GAP, TBC1D24, RAD54B, PMF1-BGLAP, AMIGO3, H2AC21, TMBIM1, HES5, NFATC3, DENND1C, DEFB130A, TSPAN13, SRI, KRTAP21-1, C4orf46, ST13, RPUSD2, COX16, PCGF2, MRPS18A, RPS6KB1, BTBD8,
MCM6, MIR9-1, OR6C6, RELA, OR2D2, OR4F16, ZNF566, ST8SIA4, MIR548AA2, ACOT8, ZNF135, LCE3C, BMPR2, AMD1, FAM186B, LRR1, COPB1, SYCP1, MINPP1, S100PBP, MIR3675, PYCR2, MIR4316, NRP1, CALB2,
TP53TG3, KCNMA1, NR5A1, MIR4638, EDIL3, SLC48A1, LINC02872, DYNC2I2, LRP5L, DAW1, ERGIC2, WDR72, GML, PTGIR, IL36R, RPS27A, TAFA2, TMPRSS9, ZNF404, SLC16A2, FAM120B, IGSF6, CYB5R5, CFAP36, FRAS1,
LINC01387, RP1, CDC27, CRTAP, ARPC1A, SDAD1, FIGN, ZNF511, MIR4686, ITPR3, UBE2E2, CRISPLD1, EEF1B2, MIR6760, ADRB3, GSPT2, PIWIL1, AP3B1, ZNF230, GSTA1, CA1, DCAF15, KRTAP2-4, MIR4292, CLMN,
MIR652, TFF1, S100A11, GBP3, ENDOG, KNDC1, KIF9, MIR4257, ZNF521, OR8H2, NPAT, TRAM1L1, ZNF80, PRKAR1B, CLDN4, ITGAD, XRRA1, CTNNB1, RBBP4, HEG1, HECW2, IL17RC, YWHAQ, LYRM2, VPS28,
ARL10, PSG3, BMP4, MIR663B, CORO1B, PTRH2, LCT, FEM1C, OR5T1, NPL, SNIP1, MIR6820, TMEM184B, NKX2-1, CNST, PRR34, RTP4, OR2G3, ZNF853, NDUFAF7, HSPB8, ZFP36, GEN1, PLPPR2, GPC6,
GAREM1, KPNA1, POLR3C, MIR106A, GGT7, FBXO34, CYP17A1, CELF1, PON1, ZC3H13, EGFR, KANK3, WDR53, FAM216B, CRABP2, FNIP1, ZC3H3, SLFN11, FBN3, SMYD3, COX18, EMID1, KCNA2, HIGD2A, ITGA7,
EPS8L1, FUZ, FAM20A, TMEM266, COL20A1, BYSL, TRIM16, SNX20, MFSD6, FBXO43, DMBX1, RLF, MPV17L2, MGAT4D, TNXB, PKN1, TMEM97, PLGLB1, HOXD9, PPM1E, CCDC107, LURAP1L, LIMS1, PLEKHB2, MIR143,
C1orf56, MIR924, CGN, B3GALNT1, PARP14, TMEM86A, RIMBP2, BST2, PPIAL4D, ADGRF5, PGM3, SNX3, ZNF385A, P2RX3, MIR2117, PWWP2A, MACC1, TRPM1, PDE4D, CACNA1S, ARHGAP35, GALNT2, FAM91A1, S100A12, RANBP3L,
ALDH3A1, TUBA4A, LYPD2, TNPO2, SPTSSB, C12orf60, SSC5D, DUT, PRKAA2, ALKBH5, PTDSS1, POGZ, TUSC2, MIR4467, CD274, COA8, MIR4675, IFT27, CDKL2, TIPE1, MPHOSPH6, MEX3A, GJA4, BPY2, RNF130,
MIR6719, MIRLET7A3, ZNF462, CA14, NAPSA, TLNRD1, PSAT1, SMTNL2, AGFG1, MIR96, P2RY6, URB1, FMC1-LUC7L2, KLHL12, ROMO1, MIR3928, TGFBI, AKIP1, COL4A2, NME2, VPS13A, MIR6811, NAA16, DIP2C, HHIPL1,
NCKAP1, RELT, PTBP2, MRPS35, RTN1, CDRT15, DNPEP, MEGF8, RASA3, ARPC4, MIR516B1, FAM107A, ABHD11, RFX1, UTS2, PCDHGA3, PLXNB1, MIR548O2, ZNF132, B3GNT3, ENTR1, 10896, HIRA, GRAMD1A, ETV5,
PID1, NOP58, MIR3975, PRX, C3orf22, MLX, NFKBIA, MZB1, FOXP4, TRADD, NTN3, SLC11A1, CRLF3, RBMY1F, APOBEC3B, OR4K1, CKAP2L, LY6G6C, PSPN, TMEM178B, ACSBG1, FAM156B, SAMD4B, H4C16, SLC9A1,
PEX12, COCH, EPHB1, CRKL, USP17L10, PCDHB9, PTH, PMAIP1, TRA2A, PRMT5, COX14, VSTM2B, C10orf55, PALMD, TUBB4B, CCDC116, ERVW-1, MIR2909, MIR4780, HP1BP3, DDX53, UBXN4, SPEG, PRPH2, UNC13B,
PEX10, KLHL8, SRSF3, CKAP4, ANKS3, LINC01588, SPANXB1, RPS17, UBE2L6, MIR3689E, PPP1R14D, MIR197, KIF13B, PDSS2, CPM, MRPS27, MAGEB4, RHOA, HNF4A, HNMT, LINC02870, IVNS1ABP, RPL7, KMT2C, RBM4,
RSL24D1, APEH, TRAPPC13, RPL24, H2AZ1, PLEKHF1, TMEM41B, HEPHL1, EIF4EBP3, ZNF260, PRSS2, UFC1, B4GALT7, MIR6511A4, MIR3137, MIR3613, MRTFB, GLTP, DESI2, CHRNB4, USP17L15, FGD5, SRPX, GJD2, RAB42,
NEFL, LGALSL, MIR7162, FAAP100, MIR330, NCR1, MIR1233-1, PDK2, MS4A14, ITIH4, DHRS4, NUPR1, MIR6761, E2F1, DGKE, C17orf75, CCNL2, TLR5, IFIT2, ZNF618, TPRG1, PSMB10, MIR4326, APRG1, CHRM5,
DRD1, DEFA5, PLAC4, MIR5698, NDST2, MIR4294, GPRIN3, SUPT6H, SLC12A9, TYRP1, MIR6839, ABCA3, OTUD6B, RBFOX2, VPS13B, POLR3GL, ASTE1, CNOT11, DFFA, BGN, LCNL1, CWC22, RGMA, ACER3, SACS,
PROSER2, SLC16A8, SNRK, YPEL3, NFKBIB, LRP11, C1QB, NEMF, EFR3A, MS4A4A, TCEAL4, DRD5, FUBP3, PAK6-AS1, OGDH, EPPIN-WFDC6, MYL5, CXCL2, TMEM234, ANTXR2, HSD17B2, SLC5A5, TMEM186, ARRDC2, PVALB,
COX7C, CELSR3, RBM10, PPP1R1B, RDH14, GPRASP1, CEACAM20, B4GAT1, TCL1A, OR10J3, NCKIPSD, LRWD1, OTUD6A, ANGPTL1, KATNBL1, CCNYL1, LTAP1, ATOSA, TANK, SCIMP, MFSD1, OTOA, CAPRIN1, B9D1, MISO1,
C12orf75, RPL22, MIR543, ZNF616, PRPF4, IFNA21, STK11IP, ELMO3, BICRA, EPN2, MIR1285-1, FDX1, KCTD8, ARL13B, FABP4, CIPC, PCP4L1, HSPA1A, HOXC13, PTP4A1, UGT2B17, HMSD, USP39, ATXN7L2, RPS6KC1,
SLC39A5, CD207, TSPYL4, BHLHE40, CDCA8, PLD2, IL2, ZNF362, DNAH14, MBOAT1, BORA, SLC6A6, GOLGA8O, DRC2, AP5B1, SYNGAP1, ZMYM3, NXPE3, FAM171A2, ADAMTS2, FSTL1, TMCC2, CYBRD1, SKI, TM4SF1,
NHSL1, CNFN, TRAF3IP2, XRN1, RCHY1, LYPLA2, FFAR1, MYO1C, RNF40, MIR6802, TYSND1, S100A6, GLUL, GPR33, GFUS, TULP3, EPX, TRAM2, OSGEP, FBXL18, MAGED4B, MIR1-1, MANSC4, MAGT1, SPATA31A5,
PELI2, ACTG2, PLIN1, OR5M3, TENT5B, B2M, ZFHX4, MIR4266, BLNK, SOCS2, TRAPPC6A, TUBA3E, HIPK4, TRAPPC9, MIR4473, PLA2G4E, MYOD1, RBM24, MIR211, ARHGAP29, RARG, OR1K1, ATP5MG, ARHGEF11, RRAD,
ABCA2, SLC35G5, ADPRM, ID1, WNT3A, H1-8, RPP38-DT, CD7, PCDHGB7, MIR575, PCED1A, MAML3, GATD3, PAQR9, ZNF296, AMY1C, MTHFD2L, CTSC, PTF1A, COL6A5, VWC2L, EVA1B, GPR12, CDH17, FAM120A2P,
ZCCHC3, AHNAK, SHCBP1, STRN4, ADAM20, C1orf210, EEIG2, LRRC1, KCNJ4, RPS2, JAKMIP1, MIR5091, RASD2, FOSL2, PLXNB2, ARHGEF1, CHI3L1, NT5E, LTBP1, ASAP2, MIR3674, UGGT1, UHMK1, SUPT7L, TEX2,
NMT1, OR10H2, TMPRSS13, MIR95, MAN1C1, CDH6, CDR2L, MIR7156, SNAP29, OCEL1, ZNF549, ARHGEF19, RTL3, DPY19L4, MIR4738, RBM25, OGA, MBD2, NPFFR1, TMUB2, CA5B, LRRFIP1, LHPP, THBS2, KCNJ14,
TMEM59, TRIP12, SPATA6L, ANGEL1, HOXB13, REDIC1, CPTP, HOXB7, TIGD3, ZSCAN16, AK8, FITM2, GRAPL, BBS5, ABCD2, RAC2, CCNB1, WDR43, KCNC3, TSPAN17, MAGEB16, MYSM1, SPATA17, GMNN, HOXB4,
ACVR1, ZNF684, SLC22A2, SND1, NKG7, HELB, CCM2, ARAP3, CXCL3, SLC36A4, NFIA, MIR4306, SLC6A9, IFI16, VKORC1, GLYR1, AKT2, IRS4, TTF1, UBE2Q2P16, PPP5D1P, BEST4, CORO1A, RUMY1, LRIT1,
HLTF, ARPIN, TUBB8, PROX2, EYA4, LACRT, SPDYE2B, SMCO1, JAG1, SLC7A9, ETNK2, SRGAP2B, TPRKB, C22orf46P, DNMBP, DNAJC12, HESX1, MAK16, MIR3611, EAF1, CAPN5, NOP16, CRYBB1, MIR1304, CDC73,
SLC35B2, MIR378J, CCDC54, CLCNKA, TRIM7, MIR372, CLEC18B, ITPKC, CCDC180, NUB1, ACADS, MIR203A, EIF3L, MIR4489, KALRN, KDM7A, GRXCR2, TRIM62, TMEM229B, NPIPA5, SAMD10, MIR6855, PFKFB3, BAX, PRG3,
SPACA1, MORC4, MADD, RPL18, GGA1, TTC24, MAT1A, KCNH6, KBTBD6, SIGIRR, PSMA6, TLCD4, KLHL5, MIR345, RAB33B, ACAP1, HSPA5, SNRPE, BMS1, PEPD, DENND5B, OPTN, PANK1, MIR4477A, GPR6,
LY9, GOLGA8B, EMG1, CDK1, STK32C, NFYC, RMP64, TIA1, IL1A, YIPF3, WAPL, DIRAS3, TSPAN11, HHATL, MIR25, LRRC17, CHST15, CALR, POLDIP2, NPEPL1, RFTN2, FAM25G, GZF1, IL4, RRP1,
SMURF2, RPS18, KCNIP3, PTPN20, SRSF6, RPL5, GXYLT2, CELA2A, PROK2, ETV2, PRR25, CIB3, GOLGA6L1, MIR8085, CHRNA4, ABCB11, PEX5, RPL10, HSD11B1, SYK, PRTN3, ANKRD20A1, ZFP57, EXOC3, RPL21,
FBP2, LGALS3, PHKG1, ZNF117, KLF1, TANC2, SIX5, SIGLEC1, FBXO6, PHF7, MIR5591, SP110, MIR6835, PRRG2, EEF1AKMT3, MTMR9, LPGAT1, NOTO, DIRC1, HAUS5, MIR6746, MIR3670-1, MIR4428, COL11A1, SPG21,
RALGAPA1, ZDHHC6, MIR1255B1, RXRB, FGL1, BTN1A1, NNT, UROC1, SIGLEC10, MIR1267, ACKR5, CHEK2, CALHM4, INSL4, MIR3937, DACH2, IL22RA2, DENND6A, NECTIN1, TCF25, FKBP9, MIR449C, CSF3R, ITGAE, COLGALT2,
HSDL1, TMEM213, ADAMTS15, TMCO1, SLC9B2, NLRP6, ZNF217, LMX1A, MIR548AB, GAL3ST3, SNPH, MIR2115, GFOD2, OLA1, RFNG, TCP1, MIR4313, HSPA12A, CDC14A, GHRL, MIR548I1, IL18R1, DLAT, MIR6511B1, SERPINA6,
DTX3L, WDR90, RNASET2, ADAM10, VDAC2, CENPX, GPR119, DCBLD1, P2RY2, RTKN2, FAM222B, POU5F1B, GTF2IRD2, ALG11, SLC4A5, PRG4, ZNF787, C3orf18, CD8B, FRS2, B3GAT3, H4C8, SEBOX, ERCC8, MIR4754,
MIR4513, NRGN, GOLGA1, TMEM79, MS4A7, PRDM6, MIR5692A1, MIR429, AGER, MIR657, TNFAIP1, CSRP3, NETO2, LTF, NEUROG2, MIR4264, MCTS1, SLC29A2, PCYOX1, TBL1Y, VSX1, IFNA1, PLD1, MIR8053, EHBP1L1,
HS6ST1, TSC22D3, NRF1, VIPR2, SBK3, TMTC1, SLC9D1, AGAP6, HORMAD2, MS4A10, OR4S2, LRRC55, STX10, EGLN1, MIR6777, COPZ1, CDC45, MTARC2, LRRC31, CXCL17, ZBTB49, COX4I1, MAGEA8, IRF2BP2, ELL,
CLTCL1, CFAP92, CYP2B6, SRGAP2, RND2, CAPN2, TXLNA, MTREX, MIR129-2, COQ10B, POM121C, IL20RA, DHX35, SLC37A2, PRR3, CRIP2, OR8H3, PTMS, NR2F6, SERGEF, ZNF552, NOTUM, GMEB2, CPSF7, RILPL2,
FREM1, OVGP1, GPR137, MOSPD2, TGM2, AGAP4, PDXK, EFNA4, PRPSAP2, ARID4A, NDUFAF2, CLECL1, NAP1L3, GON4L, ARHGAP21, CRTC1, RBM18, STIP1, SLC25A19, ZFYVE27, ATXN2L, TAS2R30, AAMP, ACAN, BPTF,
DYNLRB1, SCRN2, STOML3, THY1, PPP2CA, MIR320A, EPN3, DBF4, KRT71, CYRIB, COX17, FBXO16, C2orf68, TGIF2, MBTD1, INSM2, NPAP1, LMX1B, SLC17A7, ATF4, DEDD, NPFFR2, NPAS1, SERINC5, RPGRIP1,
PLEKHG2, CYP4F3, TONSL, OR51S1, WIPI2, RFXANK, SYCN, SLC5A7, ZNF608, POLE4, ZNF599, THRA, KL, SNRPD1, ZEB1, AMPD1, IFNL3, 100616233, SYCE1, HENMT1, ZUP1, LINC03122, MKNK2, EHD1, KCNK3,
HBQ1, ATP6V0C, HKDC1, MS4A6E, SPDYE2, RNF125, JADE3, ISL2, GGT5, METTL22, GRK5, DCTN2, UNC5CL, GLIPR1L2, NLN, SNRNP70, NT5C2, RIPOR1, LGALS9B, MIR6841, MIR6734, ZNF574, MGARP, CYP4F11, SLC47A1,
MIR6823, TMEM39A, DYNLT3, ITCH, CIMAP1C, MIR24-2, TMEM94, DR1, OR51V1, NCOA2, CYP4F2, NDUFAF6, AUTS2, MIR6853, FGD6, MIR483, PPHLN1, INSL3, EGFLAM, FNDC7, ZGPAT, SOAT1, FXYD6-FXYD2, PLK2, HJV,
PCDHGC3, CAV3, PKD1L1-AS1, MIR4454, DNAJC5B, CCDC144A, SNRNP25, ZNF365, LMLN, ST3GAL6, DISP1, MARCKSL1, STING1, SNX22, TMEM175, PARD3, RASGRP2, TM4SF4, SERPINF1, MIR4434, ACADM, TRIM23, VAMP1, SPINT2, ZNF835,
NIBAN2, ABCF1, UNK, PIGO, TSPAN18, RXFP4, FBXL12, GNPTG, SFT2D2, SPINK9, GPR156, AGRN, SLC22A20P, NTMT1, BDKRB2, BHLHE22, CRH, MRPL24, LINC02911, TRIM10, ZNF479, SPATA25, PPP2R5B, SLCO1A2, HMGN2,
PIAS2, FLOT2, FAM86B2, FOXO1, H2BC26, SPAG7, CNPPD1, C8orf44-SGK3, ATPAF1, TARS3, PIGK, MIR1915, TMEM179B, CLC, MIR548AJ1, MRPL33, PRAMEF18, NUMA1, ODC1, PPP1R15A, WASHC2A, PEX13, SEC31A, COPG1, PSMC2,
WNT3, PHRF1, MIR5010, B4GALT3, MIR517B, TBXA2R, MIR378G, DENND2A, FRAT1, KRABD2, AVP, FAM20B, IL12A, RNF121, GLYCTK, PPP1R15B, PRPF3, MELTF, ULBP2, LRRC8A, OGG1, ARV1, CD151, EGLN2, CALM1,
FGF1, RASGRP1, PSMD14, GAGE12B, KRTAP9-1, PRAMEF20, DNAI2, KRTAP13-1, CNN1, GSTO2, P2RY10, HRH2, MIR7975, IER5L, TLCD1, MIR4719, C1QTNF9, MIR4644, MDN1, SCNN1G, DPH5, H4C9, U2AF2, DHRSX_X, IVD,
ACTA2, HTRA3, ZFYVE26, CISD3, HPRT1, PCDHB6, POLR2J2, TMEM256, CYBB, H2AB3, MIR6859-2, MIR5692C1, RAP2B, OR8S1, NUP93, SARAF, IPO13, DPP3, MARCHF3, TAS2R9, NRAS, CEMIP, GIPC1, HP, GPRIN2,
SNTB1, CSNK1G1, BABAM1, KRABD1, PTPN22, NSD1, MIR4487, KLK13, CFB, MLXIP, DMRT3, ESS2, NPRL2, SPPL3, MIR1910, PDPN, DYDC2, ADGRE5, GAST, RNF138, MIR4683, ACTR10, PURB, SRSF5, GBP2,
AKAP19, TMEM81, KIF21B, LSP1, RHEBL1, SCYL3, DDX23, NDUFAF1, STUB1, LYRM1, PCNA, CASQ1, MATN4, MIR1227, GALNT18, SGF29, ARG2, H3C13, ZNF263, MAPK8IP3, PPIAL4F, ETV7, COPS6, PLVAP, CGB2,
PNPT1, PBX4, TLR10, RFTN1, CFLAR, PLCB3, MIR3139, NSUN5, NCF2, RBM12, SAMD5, KLHL9, AGAP9, ZNF318, ZNF571, MIR1197, KLK15, TRIOBP, CHMP4C, ARL4A, MIR6088, NHERF2, ACP7, MIDN, MIR1268B,
HSFX1, OGFOD1, VWA1, PRR21, SETD7, MRPL54, ASPM, CCAR2, ITGB1, MIR1976, HTN1, KLF13, SPDYE3, FOXH1, PACS1, KRTAP10-2, MTRNR2L3, PALS1, METAP1, MIR558, UCK2, TMEM216, MIR935, GGT1, SBF1,
RBM5, DGCR6, GALNT17, MIR6807, MIEF1, TFPT, UTP4, MOB2, POU5F2, CD53, ATAD2, LMNB2, DDHD2, MIR8086, POTEJ, COX6B1, SLC9A8, STOML2, CCL2, STARD4, GPHRA, RNPC3, CA11, CATSPERB, TMEM247,
NBPF11, MIR4748, STX1B, DPP6, RCE1, MPC2, MIR877, SRCIN1, SYN3, ACE, RPL11, TBC1D7, MCM7, B9D2, HNRNPM, MIR519C, ARL8A, MIR3188, SLC41A1, NOMO2, RFC1, SLC18B1, PES1, CHD2, REG4,
AURKB, LAT, TMPRSS3, PEX7, HOXB1, IGFBP6, 100616427, CD96, MTRNR2L8, NBPF15, MIR3147, SERPINA5, LY6E, SBF2, MAS1L, MIR5707, ARRDC3, CYP1B1, 102464835, KRT14, TCP10L3, OXSM, ACKR3, LUZP1, CHST14,
DPYSL4, MIR3648-1, EYA3, TSC2, TAFAZZIN, MRPL44, ZNG1A, STPG4, TMEM37, TMEM248, TIPARP, EPHB3, CNOT12, EGR4, MIR548N, CEACAM1, MIR1268A, PFKFB2, SLC35H1, PLPPR5, TSLP, RAB6C, SCGB1C1, ZFP36L1, AP2S1,
CCDC183, MIR1302-5, SCD, FCHO2, MAN2C1, RPS26, NBPF6, KLK4, PHAX, MIR4472-2, SPRED1, MYO9B, BCL6, CFAP46, PRR13, POLR2D, ATF7, DGKI, MIR21, ARF6, TIGAR, ZNF747, PTPN14, GOSR1, FCGR3A,
H3C14, ENTPD6, CR1, CCDC74A, OLFML2B, NPIPB5, RAB5C, MAP4K4, AHR, TRIM49D1, MAX, CLEC18A, TMEM52, TEDDM1, RPS9, RPL32, CH25H, TBC1D3F, TEX264, CORO7, TOP3B, CAPNS1, SLC51A, TSPYL6, MIR324,
FECH, PLXNA1, ZNF507, TP53, CCDC185, NUCKS1, TNFRSF14, OSBPL6, 102465752, RBAK-RBAKDN, ST20-MTHFS, CBFB, MIR3181, GOLGA6L4, SMIM29, EOMES, RBM47, LEP, SNTA1, ATP1B3, ATP1B4, NME6, RAB35, RGS10, PCDHAC1,
SACK1E, SPC24, RIT1, RPL36, MIR6859-1, ZNF232, 100302273, KCTD6, MIR7851, RBM42, hsa-mir-3669, TAFA5, DUX4L8, RPS10-NUDT3, GTSE1, PDE8B, MIR6827, H2AB2, TIMM21, MIR663A, COX5B, NDC80, PTPRCAP, CSTL1, CDC20,
EHMT2, RPS5, SHF, MANEAL, WASHC1, DNAJC7, FIGLA, FAXC, MIR650, RIPPLY3, LRRTM3, MAD2L1, TSC1, MIR8078, RASA4B, KIRREL1, MIR5689, RNF146, MIR3929, MIR3135B, PTEN, 693151, 100422970, MIR1299, BPY2C,
SPDYE5, PRAMEF6, LATS2, WASHC2C, 100302165, SPOP, TAOK1, FRYL, AMOTL2, NF2, IFNA13, PDCD10, CAB39
